Set: BRD-A30437061_-666_A375_6.0_h_10.0_um
Species: Homo sapiens
Database: Harmonizome dataset LINCS L1000 CMAP Signatures of Differentially Expressed Genes for Small Molecules
Set type: small molecule perturbation
Association: gene-small molecule associations by differential expression of gene following small molecule perturbation
Measurement: gene expression by L1000 assay

Increased expression (93):
NR4A2, CXCL3, CMAHP, SELENOP, FOS, G0S2, CCN2, CA1, IER3, MYC, RUBCNL, PLAU, CEBPA, EGR1, SAT1, NR4A1, RGS2, NFKBIA, MAOB, MX1, KRT8, VSNL1, RHOB, ALDH5A1, SERPINF1,
TPSB2, HBD, PCK1, SLC26A3, CHI3L1, C5AR1, PPP1R15A, VTCN1, HSPA6, ALDOC, SELENBP1, NR4A3, CXCL2, HBB, FOSB, OLFM4, EMP1, KLF10, SLPI, ID1, NUPR1, MS4A12, EGR3, ATF3, CXCL8,
KRT19, BTG2, DUSP1, DPYSL3, 1060P11.3, IFITM1, AQP1, CCL2, CD14, ANPEP, GADD45A, CPA3, PMAIP1, GSN, BAMBI, SCG2, ID3, ADH1B, EGR2, RNASE4, ZFP36, LGR5, NR2F1, PLA2G2A, FBLN1,
ID4, JUNB, C7, ETS2, GATA2, CCN1, POSTN, CKB, HES1, IER2, COL3A1, TPSAB1, ID2, KLF6, DCN, ISG15, H3-3B, TNFAIP3

Decreased expression (69):
- ADNP (activity dependent neuroprotector homeobox)
- AFF1 (ALF transcription elongation factor 1)
- ARHGEF2 (Rho/Rac guanine nucleotide exchange factor 2)
- ARID4B (AT-rich interaction domain 4B)
- BMI1 (BMI1 proto-oncogene, polycomb ring finger)
- C2CD5 (C2 calcium dependent domain containing 5)
- CCNA2 (cyclin A2)
- CCNF (cyclin F)
- CDC25A (cell division cycle 25A)
- CEBPZ (CCAAT enhancer binding protein zeta)
- CEMIP2 (cell migration inducing hyaluronidase 2)
- CHD7 (chromodomain helicase DNA binding protein 7)
- CNOT4 (CCR4-NOT transcription complex subunit 4)
- COIL (coilin)
- CRK (CRK proto-oncogene, adaptor protein)
- DUSP4 (dual specificity phosphatase 4)
- FOXJ3 (forkhead box J3)
- GOLGA8A (golgin A8 family member A)
- HOXC6 (homeobox C6)
- HSPA8 (heat shock protein family A (Hsp70) member 8)
- ISG20L2 (interferon stimulated exonuclease gene 20 like 2)
- JADE1 (jade family PHD finger 1)
- JARID2 (jumonji and AT-rich interaction domain containing 2)
- JMJD6 (jumonji domain containing 6, arginine demethylase and lysine hydroxylase)
- KAT6A (lysine acetyltransferase 6A)
- KDM2A (lysine demethylase 2A)
- KEAP1 (kelch like ECH associated protein 1)
- KYNU (kynureninase)
- LIMCH1 (LIM and calponin homology domains 1)
- LIPT1 (lipoyltransferase 1)
- LUC7L3 (LUC7 like 3 pre-mRNA splicing factor)
- MAP3K4 (mitogen-activated protein kinase kinase kinase 4)
- MED13 (mediator complex subunit 13)
- MTF2 (metal response element binding transcription factor 2)
- NET1 (neuroepithelial cell transforming 1)
- NOTCH2NLA (notch 2 N-terminal like A)
- NRIP1 (nuclear receptor interacting protein 1)
- NRN1 (neuritin 1)
- NUP62 (nucleoporin 62)
- OGT (O-linked N-acetylglucosamine (GlcNAc) transferase)
- POLG2 (DNA polymerase gamma 2, accessory subunit)
- PRRC2C (proline rich coiled-coil 2C)
- PTHLH (parathyroid hormone like hormone)
- PUM1 (pumilio RNA binding family member 1)
- RANBP2 (RAN binding protein 2)
- RBM47 (RNA binding motif protein 47)
- RBPJ (recombination signal binding protein for immunoglobulin kappa J region)
- RNF4 (ring finger protein 4)
- RNMT (RNA guanine-7 methyltransferase)
- RREB1 (ras responsive element binding protein 1)
- S100A7 (S100 calcium binding protein A7)
- SCAF8 (SR-related CTD associated factor 8)
- SLC7A11 (solute carrier family 7 member 11)
- TASOR2 (transcription activation suppressor family member 2)
- TBL1XR1 (TBL1X/Y related 1)
- TBP (TATA-box binding protein)
- TBPL1 (TATA-box binding protein like 1)
- TFF1 (trefoil factor 1)
- TIPARP (TCDD inducible poly(ADP-ribose) polymerase)
- TLE1 (TLE family member 1, transcriptional corepressor)
- TMEM97 (transmembrane protein 97)
- TP53BP2 (tumor protein p53 binding protein 2)
- TRIM33 (tripartite motif containing 33)
- TSC22D2 (TSC22 domain family member 2)
- TSPYL5 (TSPY like 5)
- U2SURP (U2 snRNP associated SURP domain containing)
- USP1 (ubiquitin specific peptidase 1)
- ZC3H4 (zinc finger CCCH-type containing 4)
- ZNF22 (zinc finger protein 22)
